Set: butoconazole-5388
Species: Homo sapiens
Database: Harmonizome dataset CMAP Signatures of Differentially Expressed Genes for Small Molecules
Set type: small molecule perturbation
Association: gene-small molecule associations by differential expression of gene following small molecule perturbation
Measurement: gene expression by microarray

Increased expression (98):
ADAM22, AKAP8L, AOC2, APBA2, APOBEC3G, BAIAP3, BATF3, BAZ2A, BCAT1, BIRC3, BMP15, CCDC28B, CCNJL, CD47, CD6, CFTR, CHAC1, CHN2, COX6A2, CPS1, CRP, CTNS, DDIT4, DGKG, DMPK,
FABP3, FBLN1, FHIT, FLJ11292, FOSL2, FSTL3, GM2A, GNAO1, HADHA, HCG4, HEY1, HNF1B, IFIT1, IFT25, INHBE, KCNAB1, KCNIP1, KLHL22, LOXL3, LRP12, LTB4R, MAN1C1, MAPK8, MC2R, MDM2,
MED16, MPDZ, MRC2, MT1F, MYO7A, NAB1, NID1, NPR3, NUDT18, NUPR1, OASL, OR2B6, PBXIP1, PDK4, PICALM, PLAU, PLCB3, PLEKHO2, PODNL1, PTCRA, PTN, RASAL2, RNASE4, RPL10L, RPL7,
SCN11A, SGCG, SLC12A3, SLC17A2, SLC26A3, SLC7A11, SNCA, SNCG, SSTR5, TAP2, TBC1D22A, TP63, TSPAN9, VPS45, WDR59, WIZ, WSB1, XRCC6, ZFTRAF1, ZNF174, ZNF236, ZNF821, ZZEF1

Decreased expression (97):
SAMHD1, ZNF254, VASH2, SETD1A, EMSY, TRAPPC14, ITGA3, CDK3, PLEKHB1, EHMT1, KCNN4, CYP2R1, DNAJC28, LAMB3, BST2, AP1S1, SLC9A1, CFD, NOC2L, PIGZ, DENND2B, OPN3, IRF2BP1, ADRA2C, TPK1,
ATP8B2, IL4R, SUZ12P1, AKR1B10, HDAC5, PPP1R3C, FAM204A, TGFBR3, NFE2L3, DDX6, IDI2-AS1, FAM120C, SLC12A9, LYPD1, GMEB1, BMP4, STARD13, RASAL1, JUNB, RFTN1, GTF2A1, LINS1, ANP32A-IT1, IFT140, SCGB2A2,
CD79B, DRC9, RTL10, LIN7A, CD8A, ADAP2, ACTL8, HP1BP3, CAPN15, PTPRCAP, CNNM1, ZNF205, APLP1, GPR143, KCNK12, TM6SF1, SEMA4A, PLEKHM2, RNF126P1, ZNF639, CBL, IFI27, IMPDH1, CYP4F11, GPR19,
ELOA2, TAOK1, KIFC1, PAIP2B, TET3, BGLAP, GCNT2, HSPA1L, INKA2, TENT5C, KDM5C, NPFFR1, NKX3-2, FAM110B, S100A9, RHPN1-AS1, PGBD5, ARHGDIG, HIRA, PIM2, RPAP2, LAMA3
